Set: Hydrazine-45 mg/kg in Water-Rat-Kidney-3d
Species: Rattus norvegicus
Database: Enrichr library DrugMatrix
Set type: genes differentially expressed in rat or human cells and tissues after a compound
Resource: https://ntp.niehs.nih.gov/drugmatrix/

Up-regulated or higher (324):
Aadat, Abhd14b, Acaa1b, Acaa2, Acadm, Acsl1, Acss2, Acta2, Acy1, Adh1c, Adi1, Adipor2, Adora3, Adtrp, Agtrap, Agxt2, Aifm1, Ak3, Akr7a3, Aldh6a1, Amacr, Ammecr1l, Anp32a, Arf4, Arid2,
Atp1b1, Atp1b3, Atp5f1d, Atp5mc2, Atp5mc3, Atp5pb, Atp5po, Atp6ap2, Atp6v1a, Atp6v1c1, Bkgd, Bmp4, Bpnt1, Bri3, Bsg, Btg2, Bzw1, C13h1orf115, C1qbp, Ca2, Calm3, Camk2n1, Canx, Cbx6, Ccdc47,
Ccni, Cd63, Cd74, Cdc42, Cdc50a, Cdo1, Ces1c, Ciapin1, Cisd1, Cisd2, Clpx, Cmpk1, Cndp1, Comt, Cops9, Coq7, Cotl1, Cox5a, Cpq, Cpt1a, Crym, Cryz, Csad, Ctdsp1, Cth,
Ctsd, Cul3, Cxcl10, Cxxc5, Cyb5a, Cyp26b1, Cyp2e1, Cyp4a8, Dao, Dcn, Ddc, Ddx27, Decr1, Degs1, Depp1, Dlat, Dmgdh, Dus1l, Dusp2, Dusp5, Eci3, Ehhadh, Eif3a, Enpep, Epcam,
Ephx1, Ephx2, Esd, Fh, Fhl2, Fmo1, Fos, G0s2, G6pc1, Gadd45a, Galm, Gars1, Gclc, Gdf15, Gem, Glod5, Glul, Glyatl2, Gnptg, Grn, Gsta2, Gsta3, Gstp1, Gstt3, H1f0,
Hacl1, Hadh, Hadhb, Hao2, Herpud1, Hibadh, Hmga2, Hnmt, Hoga1, Hpgd, Hprt1, Id1, Id2, Id3, Idh3g, Idi1, Ier2, Il33, Ipmk, Irf1, Itm2c, Ivns1abp, Jun, Junb, Kansl2,
Kcna2, Kgd4, Kiaa1191, Klf6, Klf9, Pnp, Kmo, Kmt5a, Lamtor1, Lamtor2, Ldha, Lrpap1, Lypla2, Lyplal1, Macrod1, Maf1, Magt1, Manba, Mbd3, Mcrip2, Mdh1, Mecom, Mgll, Micos10, Mif,
Mob1a, Mpp1, Mrfap1, Mrpl15, Mrpl16, Mtch2, Mtpn, Ndrg1, Ndufa3, Ndufaf8, Ndufb11, Ndufs7, Nedd4, Nipsnap1, Nit1, Nlgn2, Npm1, Nr1h4, Nr2f2, P4hb, Palm2akap2, Pbld1, Pcbp1, Pccb, Pck1,
Pdia3, Pecr, Peli1, Per1, Pgam1, Pgk1, Pgrmc1, Pigr, Pkig, Plau, Plekhb2, Plpp3, Pnpla2, Pnrc1, Pole4, Ppp1cc, Ppp1r1a, Ppp1r1b, Ppp2ca, Ppp2r1b, Ppp3ca, Prelid1, Prlr, Prss8, Psma1,
Psma4, Ptcd3, Puf60, Pxmp4, Pyroxd2, Rab11b, Rabl6, Ranbp1, Rap1gap, Rarres2, Rbpms2, Rheb, Rhoa, Rin2, Rnf181, Rnf5, Rnls, Rnpep, Rpl6, Rpp14, Rps8, RT1-Da, Rtl8a, Sccpdh, Sdhb,
Sdhd, Selenbp1, Selenop, Septin4, Serp1, Sert1, Sf3b2, Slc17a5, Slc19a1, Slc22a12, Slc22a5, Slc25a10, Slc25a20, Slc25a25, Slc25a3, Slc25a4, Slc27a2, Slc6a18, Slc7a12, Slco1a1, Smagp, Snw1, Snx3, Sostdc1, Spon1,
Srrm2, Srsf5, Stmp1, Stx7, Suclg1, Dst, Sumo3, Swi5, Sypl1, Tacr1, Taldo1, Tcp1, Tfrc, Thada, Timm17a, Timm21, Timm23, Tle5, Tmbim6, Tmem176a, Tmem252, Tmlhe, Tmt1a, Tnfrsf11b, Tomm22,
Tpt1, Trappc1, Trappc2, Tsc22d1, Tsc22d4, Tsn, Tst, Txnip, Ube2b, UGT1A6, Upb1, Uqcrc2, Usp2, Vdac2, Vmp1, Wbp2, Wdr83os, Ythdf3, Zbtb7a, Zeb1, Zfp354a, Zfp36, Zfp36l1, Znrf1

Down-regulated or lower (276):
Abcc4, Acly, Acsm2, Ahcy, Akap17a, Akr1a1, Alas2, Alb, Amfr, Ankrd13c, Anpep, Anxa1, Apoc1, Apoe, Arl6ip5, Asb8, Asxl1, Atp2b1, Atp5f1a, Atp5mc1, Atp5mf, Atp6v0e2, B3galnt1, Baat, Bag3,
Bckdhb, Bola1, Brox, Btf3, C5h1orf210, Calb1, Calml4, Capn15, Ccn2, Ccng1, Cdhr5, Cdv3l1, Cfl1, Chchd3, Chd1l, Chst10, Clta, Cltc, Cltrn, Cmc1, Cnga4, Coa5, Commd8, Cops2, Cox7b,
Cpd, Cr1l, Creg1, Cryab, Cstb, Ctsh, Dapk1, Defb1, Dgkg, Diaph1, Dio1, Dis3l, Dnpep, Dot1l, Dpp7, Dusp11, Dusp3, Dusp7, Dyrk2, Eef2, Egf, Eif2s1, Eif4e, Eif5b-ps1, Erg,
Etnk1, Faap24, Fabp1, Fahd2a, Fam20c, Fbp1, Fem1b, Fgf9, Flna, Foxa3, Fth1, Fuca1, Fxyd2, Fyttd1, Gc, Gclm, Ghdc, Gnb1, Gpx3, Hdip1, Hexa, Hif1a, Hmgb1, Hmox1, Hnrnpk,
Hnrnpm, Hp, Hrg, Hspa5, Hspa8, Hspbap1, Hspe1, Ibsp, Igfbp5, Immt, Inhbe, Inmt, Irak1, Jade1, Jmjd1c, Kank1, Kdelr1, Kdelr2, Krt7, Lamp1, Ldhal1, LOC103690178, LOC302085, Ltap1, Macroh2a1,
Maf, Manf, Mgat3, Mgp, Mmp2, Mrpl28, Mrps23, Mrps5, Mrps7, Msrb1, Mtmr6, Mxd4, Myh9, Ncbp1, Ndfip1, Ndufb7, Ndufb8, Ndufs2, Ndufs6, Ndufv2, Nedd4l, Nedd8, Nek7, Nf1, Nit2,
Nme2, Nnt, Nomo1, Nptxr, Nrep, Odc1, Os9, Osgin1, Ostf1, P4ha1, Pah, Pdcd2, Pdlim5, Pfdn5, Pgcka1, Pitpnb, Pkd2, Plec, Polr2f, Ppfibp1, Ppp4r3a, Prodh2, Prph, Psma5, Psmb3,
Psmb4, Psmc2, Psmc5, Psme4, Psph, Ptprj, Pts, Pttg1ip, Qki, Rab17, Ran, Rbbp6, Rbbp7, Rbis, Rbm39, Rbp1, Rcor1, Retsat, RGD1564906, RGD1565157, Rida, Rnaset2, Rpl10, Rpl10a, Rpl23,
Rpl29, Rpl32, Rpl35a, Rps15, Rps17, Rps19, Rps3a, Rps6, Rpsa, Rreb1, Rrp7a, Rsl1d1, Rtcb, S100a4, Sae1, Samm50, Sars1, Scn4a, Sdcbp, Sec23b, Selenoh, Selenow, Sfpq, Shmt2, Slc22a2,
Slc25a30, Slc38a2, Slc3a1, Slc3a2, Slc6a8, Smad5, Smim7, Smpd1, Snx6, Son, Sorbs1, Spag9, Sparc, Spp2, Srxn1, Stmn1, Stt3b, Sult1e1, Tagln, Tagln2, Tff3, Tgm2, Tgoln2, Timm10, Tln1,
Tm9sf2, Tmem51, Tnf, Tnfrsf12a, Tnfsf12, Tpm2, Trak1, Trim35, Trpm7, Txn1, Txndc15, Uba2, Umod, Uqcrh, Urod, Use1, Vim, Vps51, Washc3, Wdr1, Wdr12, Wdr13, Wipf1, Wsb2, Xpo7,
Zdhhc16
